Organism: Homo sapiens
Source: Enrichr library LINCS L1000 Chem Pert
Set type: genes differentially expressed after treatment with a drug or compound
Resource: https://clue.io/

Up-regulated or higher (174):
GSN, SATB1, MTSS1, UBL3, BCL3, B4GALT1, SLC19A2, BPIFA1, KIF5C, CTSC, SERINC3, GPX2, FXYD2, PCP4, FGB, PIK3R3, LGALS3, DHCR24, AKR1C2, IDH1, CP, IGFBP2, LAMP2, FDPS, SIDT2,
ASS1, CD46, DEFB1, TMEM97, CYP4B1, SFN, ELF1, SELENOP, BCAS3, HERPUD1, SC5D, IDI1, VAT1, NFE2L1, CPD, TXNIP, IGHD, ZNF91, C3, QPRT, INSIG1, IGBP1, AIF1, S100A14, SYBU,
RPS4Y1, PYCARD, C1S, TACSTD2, CETN2, ANXA4, IL1B, WFDC2, TTC39A, CEACAM5, FOXO4, LPIN1, S100P, TIPARP, SYT1, ASCL1, MAGED1, NPIPB3, ACAT2, ALDOC, GPX3, RARRES1, GREB1, RELB, CAPN1,
ERG28, FXYD3, APOD, HMOX1, LCN2, CDH1, RRAGD, MUC1, HMGCS1, H2AC6, DHCR7, TRAPPC6A, PDCD4, DDX17, FGA, NEU1, CCNG1, BEX1, DSTN, TMC5, DNAJB9, KRT19, KRT6A, TSC22D3, KLHL24,
MAN1A1, CD9, CFD, CCNG2, ACLY, NAMPT, SCD, FDFT1, TMT1A, RBM47, UCP2, CEBPD, ME1, F13A1, FGL1, AGR2, SERPINF1, SCNN1A, SMPDL3A, LSS, CYP51A1, IL1R1, CLU, TPP1, SERPINA1,
MAGED2, NSDHL, TJP2, HMGCR, AKR1C1, MSMO1, CFB, GLUL, XBP1, EBP, PPL, VDAC1, SCPEP1, PDZK1IP1, NUPR1, TM7SF2, LDLR, VTCN1, FGG, SQLE, NEAT1, TOX3, RNASE4, RRAGC, SOD2,
CAT, SPINK1, BLNK, IDS, SEPHS2, EPHX1, EIF1AY, H2BC5, HPGD, GATA3, GALC, SH3YL1, PI3, S100A8, PERP, GPNMB, ORAI3, HSD17B7, SREBF2, IFITM1, STXBP1, DDX3Y, CEACAM6, PNRC1

Down-regulated or lower (129):
PDE4B, FEN1, ID3, SIK1, LPL, CCNE2, CDCA4, TYMS, SOX9, IFRD2, SUV39H1, ANP32E, PTN, ANXA1, RRM2, AGPAT5, MCM4, CCNA2, NOP16, LYPD1, MTHFD1, MCM5, CTSZ, IGFBP3, ATAD2,
CCNF, COL4A1, MYBL2, POLE2, VIM, DUSP2, MCM6, GINS1, CEP55, FABP5, GBP1, CCND1, PFKFB3, GINS2, MSH2, TUBA4A, NME1, DUSP4, LIG1, FOSL1, TGM2, CENPU, BUB1B, MCM10, PRKACB,
RFC5, RAD51, TUBG1, CDK1, MCM2, FZD10, COL5A1, NES, ID1, COL4A2, MELK, TPM1, FABP4, PBK, CKLF, SPDL1, DNAJC9, PCLAF, DHFR, GAL, PCK1, DUSP6, HAT1, KIF18B, CA2,
ZWINT, ID2, CDC6, RFC3, RANBP1, SYNM, TIMELESS, TMEM158, PRKDC, ITGA6, COTL1, BIRC5, TACC3, TRIP13, CDC25A, GATA2, WNT5A, MYC, CDK2, MCM3, PCNA, C1QBP, HNRNPAB, DDX21, HES1,
TMSB15A, EIF4E, SNRPB, SLC16A1, SRM, RGCC, ADRB2, CSE1L, DUT, SATB2, SERPINE2, TPX2, ASF1B, XIST, DNMT1, ARL4C, TNC, MRTO4, GPER1, EZH2, ORC1, PFKP, DTL, LIMCH1, PMP22,
RFC4, RRM1, PPAT, AURKB

Set: LJP006 HCC515 24H-saracatinib-10
